Organism: Mus musculus (genes given as human orthologs)
Source: ChEA3 benchmark signatures
Content: genes that go up after a single transcription factor is knocked out, knocked down or overexpressed (GEO study)

Genes (292):
FGD1, MCM2, RPAP1, GLUD1, SRRT, TRH, UNG, FTH1, REST, AGO2, BCAT1, BEX1, NARS1, TBX3, RANBP1, POU5F1, HUWE1, THRAP3, PPP1CC, ATF1, GANAB, KAT2B, CCT5, SUMO3, H2AZ1,
PRMT1, QDPR, SFR1, NOP53, CST3, FABP3, RNF7, KDM3B, NFYC, YES1, TKT, MYO10, HSPD1, CCT3, TGIF1, PDHA1, HSPE1, GSTA4, SET, MTHFD2, CRLF3, MRPL15, RAB5A, GLTP, DNAJA3,
SPP1, WDR5, PPIA, PSMD4, PHLDA2, EGR2, CTSA, QARS, RPS4X, EEF2, JARID2, LUC7L3, MDH2, UTP4, ATP5PB, KIF22, PABPC1, NR0B1, CHTOP, SERF2, YWHAG, FOXL1, ATP6V0C, MT2A, ACTL6A,
SP1, EFNA3, EWSR1, DRG1, ACTG2, ACTR10, SH3GL1, UBA2, LTA4H, TFCP2L1, COX5B, YBX3, NSMCE4A, BRD4, AKAP12, EIF4EBP1, DDX3X, UHRF1, ITCH, HSPA8, HIBADH, SAMM50, PRPF8, RBM14, UQCRB,
APEX1, KLF10, FDPS, ATP5F1A, CHAF1B, DDX1, RPS6, POLR2L, ZIC3, KLF2, PPP2R5A, ARF5, PNRC2, ANP32B, NOP56, NID2, CSNK1A1, GET3, H3-3A, CCNA2, TRIM28, SMAD7, H3C11, ATP6V1G1, ZFP42,
NONO, IER2, SOX2, GJB3, SGK1, EIF3C, SNHG1, HK1, PPP4C, PTGR1, CCT4, SLC25A5, EIF4A2, RRAGC, PRPSAP1, RPL10, MORF4L1, PGK1, AHCY, NPM1, YWHAQ, PSAT1, DPPA2, CDC5L, ACAT2,
MT1A, TRIM13, USF1, SLC7A3, SOCS2, JADE1, SMARCB1, PSMC6, ASNS, GLMP, PARP1, PALD1, PCBP1, SLC3A2, MCM5, UQCRC1, TNIP1, NAPSA, PPP2R5D, RPL3, SKP1, ARFGAP2, HSPA9, PRDX1, MATR3,
RPA1, TAF8, CTSL, TUBB2A, VPS35, PSMB5, XPO1, PIGQ, ERH, GAS5, TIMM23, AAMP, IARS1, RPS11, SSR2, SP3, RNF208, SNRPE, EIF3M, DPP7, NPM3, PCBP2, VPS41, MRPS31, CHCHD3,
GTPBP4, SNRPD3, KLF4, FXR1, SLC25A4, PTGES3, IMPDH2, FBXO15, SMC4, IGF2BP2, H2AZ2, AKIRIN2, NUTF2, PDHB, PSMG1, RPS5, SEC31A, APRT, NDUFV1, MCM4, ACTB, COPS6, SEMA4B, TPI1, PRPF19,
APOE, MRPL2, GARS1, GJA1, PHB2, MIF4GD, NOP58, RNF4, FN1, ACTG1, G3BP2, SEC16A, PWP1, HNRNPA2B1, RPL21, IGF2BP1, ITPK1, EGR1, POLD1, TLE3, VPS26A, MKRN1, EIF3B, KLF9, CALM2,
TOP2A, NODAL, TCL1A, BIRC5, PABPN1, U2AF1, MYPOP, GAPDH, RBBP4, LYPLA1, SLC6A9, ZFP36L1, RPL7, IFITM2, FKBP4, CKB, CHD4, VAPA, UBL3, SNRNP40, SFXN1, RPL28, H3-3B, RBBP7, RPL23A,
EIF1, HNRNPL, HSPA4, SS18, PTMA, OGFR, STIP1, TARS1, HELLS, WDR82, MCM3, COX6C, CHCHD10, ATP6V1D, SLC29A1, RARS1, EED

Experiment: SRF MUT MOUSE GSE1948 CREEDSID GENE 1398 UP
